# BRD-K79090631_CGP-60474_A549_24_h_0.04_um

Organism: Homo sapiens
Source: Harmonizome dataset LINCS L1000 CMAP Signatures of Differentially Expressed Genes for Small Molecules
Set type: small molecule perturbation
Association: gene-small molecule associations by differential expression of gene following small molecule perturbation
Measurement: gene expression by L1000 assay

Increased expression (207):
MAOB MICAL2 STC1 LAMP1 SLC6A8 DUSP14 GLUL ASPN GOLIM4 DUSP7 ERBB4 A2M MXI1 CTSO RSL1D1 SMG8 ENO2 MXRA5 SELENOP GSTM3 TMEM100 EPB41L3 WIF1 LRRC17 CCDC92
PLVAP SFRP4 RPP38 CCL2 ARPP19 PPIF ZFPM2 FOLR1 TRIM8 RUNX3 DEPTOR EMP1 APOC2 PCK1 NR4A1 KRT23 TMEM158 ZNF91 SLC1A4 SMYD3 CD93 IGFBP7 MMP10 STK10 LAMP2
BEX4 CCN2 ISG15 APPBP2 PMAIP1 CDKN1C CILP PAX6 CCL20 ZMAT3 ISG20L2 GSDME SCD CTNNAL1 SUSD4 ACKR3 ENC1 TSPAN7 MDM2 H1-2 BTG2 SPARCL1 ZSCAN18 SOCS2 EPAS1
FRS2 TIPARP PTGER4 RGS10 PTGS1 ERLIN2 SMAD3 ADO ALB ATF3 MN1 MEIS2 BMP2 LIN28A SESN1 AKAP8L ABCC5 HLA-B TMT1A HLA-DQA1 CAPG CADM1 TXNIP IFITM1 FRY
AMPH PLS3 CD9 PLAU NR4A2 GAS6 SLC7A8 SCGB2A2 CPE ADH1B HLA-E MEF2C SLC30A1 LAPTM5 PLEKHF2 COASY FST NACC2 SLC14A1 FBLN1 AGT SERPINF1 LOC283683 CHERP PSTPIP2
HEG1 F3 RGS1 PLAC8 TIMP3 BLCAP PLAAT4 SNAI2 CD24 ST6GALNAC2 SOWAHC SCGB2A1 ESR1 SRGN SOD2 CCDC6 LAMP3 CCNA1 IDO1 SPON1 CD74 POSTN NID1 FJX1 SULF1
PDGFA ASS1 COL1A2 SERPINE1 FGFR4 GPX3 GADD45A CCP110 GPNMB EGR1 ARID5B FAM107A ANPEP FOXJ3 IPO13 GDF3 CREB1 PALLD CEP70 WLS TSKU DKK3 HMOX1 RGS5 FEZ1
MAPT FOSB AQP1 PEG3 H3C10 RALGDS GCLC SCPEP1 ORM1 XIST FOSL1 TTC3 PRKAR2B ZNF264 ABCA1 IRF6 LITAF HBEGF SOX9 CTSS PRKCI CCL5 1060P11.3 CDKN1A ATP6V1D
MECOM LAMC2 SLC38A1 IFNGR1 EXPH5 ADD3 CES1

Decreased expression (253):
TGFBR2, KRT7, GLRX, KRT14, PDE4B, LCN2, ANP32E, MUC5B, ABCC3, KCNJ15, TFF1, SRSF3, MCM5, SNRPE, SATB1, CAST, OAS1, NTS, MAD2L1, IFIT1, BCL6, CENPA, CDH3, ZBTB18, CCNB2,
S100P, PSCA, ATP1B1, CRK, TM4SF1, EIF5A, PHYH, ATF5, CSE1L, LBR, SMC4, CDH1, HNRNPA2B1, QPCT, DLGAP5, SLC12A2, NCAPG, NUP88, IGHM, CD59, DPYSL2, PDS5A, GALC, BRCA1, JCHAIN,
CRIP1, PWP1, ACOT9, ADGRG2, KLF6, GRWD1, SLC47A1, ECT2, CHI3L1, NFIB, KCNN4, WSB1, GLDC, CA12, FANCI, TUBA1A, IGHD, NLRP2, HBB, CDH2, APOD, CDC20, NUP62, TUBA4A, UNG,
HMMR, ATF4, VCAN, PTP4A1, MLLT11, EDNRB, EZH2, SELENBP1, DCN, PLAGL1, SLC16A4, TYMS, POP4, LTBP1, AURKA, KCNJ16, RBM47, SLC2A3, IGFBP4, TMX4, CEP15, AGA, PSIP1, POLE2, PAPSS2,
AGTR1, ADAM10, AKR1B10, AQP3, NEFL, DBI, FGB, LXN, KLF2, KDM5D, APOH, C2CD5, MAGEA6, UBE2C, TARP, MTUS1, GATM, HEATR1, STMN1, CEACAM6, WASHC4, TBCB, SFN, IDI1, MALL,
SERPINB5, MCM7, H1-0, TXLNA, C5, RPS6KA3, DKK1, PSMG1, ANXA4, CCNA2, CIT, TSPYL5, AGR2, FKBP11, DDIT4, USP22, CDC25B, PLCB4, TNFSF10, BAMBI, DDX3Y, TCEA1, GRB14, NIBAN1, KRT15,
SYNM, ID2, HMGB1, MKI67, RAE1, GPX2, ETV1, TSPAN13, SPC25, VRK1, CCT6A, CEBPZ, ACTG2, KRT6B, TTK, CRYZ, VCP, CKS2, PLIN2, SNAP25, DDX39A, NRP1, TFPI, ID4, AMD1,
CEP55, TOP2A, GLOD4, NUPR1, YKT6, MET, GINS2, PDHX, RDX, TBC1D4, CYP24A1, FGA, GALE, PNP, RARRES1, MAGEA3, PON3, FXYD2, APOBEC3B, HOXC10, SLC27A2, COL5A2, ALDH3A1, TCN1, ST3GAL5,
CXCL5, ENPP2, SLC25A13, NPY, CYP1B1, PBK, RRM1, LASP1, FAM111A, AKAP12, HSPA8, CXCL12, HOXC6, KRT10, TGFBI, NMI, HPGD, SLC4A4, NPY1R, LTF, CHPT1, HMGB3, ICAM2, LGR4, INPP4B,
RGS2, BNIP3L, TRIM16, CALM1, LDHB, NGRN, CXCL14, STAT1, NCAPG2, PUF60, DCK, FKBP1B, TNC, NR2F1, EPHA4, TMPO, G0S2, GAP43, NR2F2, TESC, LY6D, RPS11, PCNA, HMGCS1, XPO1,
TLE4, IL1R1, CEACAM5
